Organism: Homo sapiens
Source: Harmonizome dataset LINCS L1000 CMAP Chemical Perturbation Consensus Signatures
Set type: small molecule perturbation
Association: gene-small molecule associations by differential expression of gene following small molecule perturbation
Measurement: gene expression by L1000 assay

Increased expression (281):
ANKRD49 FABP1 WSB2 AKR1C4 ALDH6A1 JUNB C4BPB SIRT4 PRPS1 SUPT3H ZBTB18 CACNA2D1 CNTNAP2 C9 MBL2 NACA2 TBCC SLC43A1 RO60 ABCG5 ZDHHC17 INSM1 VAMP7 NR1I2 MTUS2
COLEC11 MINDY3 CRP F9 TRDMT1 APOF APCS PIN1 RSU1 TAF7L NPC1L1 MID1IP1 CCDC68 UBE2D3 PAGE1 HAND1 RAP1GAP2 REEP1 LRRC2 ROCK2 VNN1 KNG1 CALD1 MAPK6 ABAT
SPRYD7 PLG GREM2 PEF1 LRRC40 DSG2 EDEM3 MTARC2 SMYD2 HSD17B6 ATP11B NREP PIBF1 CHORDC1 HYAL1 RB1CC1 KCTD12 C10orf88 ATP13A3 ARHGAP12 MEST SLC38A4 IKZF5 LY6H CFHR4
BST1 CNPY3 B3GALT2 GRB14 NAV3 ETNPPL RAP1A DPYD INSL3 KLHDC3 F11 HPR TNFAIP1 ACADL CFHR2 LGALS4 NGRN CCL24 MTMR8 PIK3C2G GOT1 SMAD4 MEX3C SLC16A7 C8A
XRCC4 SMYD3 INHBE WDR41 CEP170 NEUROD1 IL11 HTR2A CHGA PRR16 ARMCX3 DICER1 POLR3F KLHDC8A GAA RAP1GDS1 AGXT ANGPTL8 TLR5 MCFD2 RNF138 RAB33B RAB3GAP2 SHOC2 ELAVL2
NR0B2 SERPINC1 EFHD1 LIN7C C5 PJA2 JUP MASP2 PCF11 ABCA8 CCDC90B TNNI3K FCN2 CORO2B KRTAP1-1 BCAS2 STAC MARCHF1 SREK1 NDFIP1 COL4A1 SULT2A1 PDE2A TBX2 LOC730101
UBE2NL RECK NUDT15 A1CF CHI3L2 HAO1 SMC5 KCNH6 MYBPC2 EDIL3 UGT2B4 HAPLN1 GGH STUM DACT1 KMT5A MTTP ZEB1 PDE5A MAT1A VPS8 GPN3 KRT12 MED6 PITX2
PMCHL1 STAG1 SARS1 AKIP1 ADH1A CMKLR2 KCNC4 GIT2 CPB2 HADHB MTMR6 CAMKMT ACSL4 UBR2 CEBPG ASB9 TRIM23 PTPN21 KLF12 FERMT2 BAAT PHACTR2 KCNB2 RBMS3 SCAPER
DIS3 CLCNKB F2 SLC2A3 RAB1A GNG4 RAD17 C8G LMO1 GATA4 TTLL7 PRP4K STMN2 ASGR1 MAP7D3 TDO2 LUM TRA2B SMARCA1 CPEB3 PAFAH1B1 TAF1B HTR1F TPST2 SCN9A
MTSS1 NHERF2 SPARCL1 AGGF1 AKR1D1 MED17 TEX13A FGF12 PRAMEF10 F13B SREK1IP1 FBXW2 MYH13 SERPINA7 PLIN4 APOC3 CRHBP MEA1 CD302 PRKN ADH1C BCCIP PLPBP ICAM3 RNGTT
FGF7 PPIP5K2 SLC25A32 FOXA2 SUCLG1 PRSS12 RARA TTR TRPA1 NRG1 RAB7A SERPINA10 APOB SLC2A2 CDKN2B DLGAP5 PROC PDHA2 COL5A1 CYP2C19 DMRT1 HIPK1 TASOR2 GABRA3 TFAP2A
IREB2 HAS1 INA PTPRZ1 ZXDB PKN2

Decreased expression (231):
PRSS23, SETDB1, ZNF384, PLEKHG3, PRSS22, SLC11A2, KIAA0753, MCM6, MCM7, PHLDB1, TNFRSF1A, ZBED1, SCUBE2, ZNF606, POLM, ZNF446, TRIM66, SCAND2P, DHX58, OSGIN1, ZNF771, SLC26A10P, SEMA4C, BARX1, HDC,
TARP, LY6E, KHDRBS1, ERCC3, ADCY6, GPR143, GRK1, NFRKB, GPER1, LDHB, INTS5, BCL2L1, HSD17B14, UBOX5, MCM3AP, KDM5A, EML3, SPAG4, EIF3B, PPIEL, PMS2P3, CLBA1, TMEM62, ST14, PMS2P5,
RRP1B, CRYBB2P1, XYLT2, GJA4, ATP1B1, ACVR2B, ST7, ACBD4, CYP11B2, GATA2, LDOC1, C1QTNF3, CGB3, SAMM50, CHST12, TRANK1, TRIM38, ALOX15B, ESR1, CARMIL1, CNP, ASMTL, CLUHP3, PI15, C2CD2,
SULT2B1, ZMPSTE24, ZNF629, ZNHIT6, BMP7, FAM153A, ALOX12, GLB1L2, PSMC1, ZNF8, FYCO1, ANP32B, PHLDA3, HSF4, PPP1R9A, GNLY, RELB, SNAPC2, RAPSN, NECAB3, URGCP, ZFYVE9, SCEL, RORA, A4GALT,
PCNT, SLC25A38, UBA7, NLRX1, ACSF2, CYP24A1, MRM2, BHLHE41, GMPS, GPX4, P3H3, KLHL22, KLRD1, FAAH, CSNK2A2, HDAC11, FKBP6, SPON2, BRME1, ZNF767P, ACTL8, THOC5, WNK1, SEMA6A, MBOAT7,
ZNF671, CNNM4, BECN1, RAMP1, HOXA11, MFNG, IRF5, SMO, PPP1R26, FAXDC2, FHIP2B, TOP1, PIGQ, ZNF7, LIM2, PDZK1IP1, SLC26A6, SNX29, CD5, CHD8, THBS4, PON2, GALNT11, CX3CL1, ADGRL3,
PIK3C2B, RECQL5, SNF8, METTL17, ANXA11, SPTBN4, AMFR, ZNF419, SLC49A3, TTC9, NXPH3, PSME1, LDB1, B4GALT5, PTPN18, FUCA1, KMT2A, TGFA, VWA5A, CTDSPL, CTSH, RCC1L, SLC16A5, STRA6, PARN,
ELF3, DGCR5, PORCN, NUP210, HTT, SRCAP, SMPDL3B, TPSAB1, ZNF544, OR12D2, CDC14B, GFOD3P, EPN3, EPN1, LRIG1, PDE9A, LAMB2, BTRC, CHD1L, TRAPPC9, GM2A, NUP98, CRYBB2, OPLAH, WNT7A,
CHERP, DHX30, DMTN, DYNLRB1, POU3F1, ROM1, PRPF40A, AEBP1, CFAP69, ITGA2B, GSDMD, CCNL2, CADPS2, DECR2, HOXD11, CDC45, SETD1A, NIPSNAP1, B4GALNT1, ZNF211, BPIFA1, CHIA, ASF1B, DNAAF5, ZNF562,
REC8, LAMA5, SRRM2, OR7C2, GATA3, AAAS

Gene set: BRD-K51104732
